# CPC006 JHUEM2 6H-curcubitacin i-10.0

Organism: Homo sapiens
Source: Enrichr library LINCS L1000 Chem Pert
Set type: genes differentially expressed after treatment with a drug or compound
Resource: https://clue.io/

Up-regulated or higher (74):
AASS, ABCD3, ACO2, ADAMTS7, ADCY2, ADH5, ADRA2A, AK2, ANO1, ANXA4, APEH, ARHGEF3, ASMT, ASRGL1, ATP2B3, ATP6V1E1, BCLAF1, C2CD5, C5, CACNG5, CALU, CCKBR, CCL25, CCNC, CDH3,
CDHR1, CEP76, CGGBP1, CHML, CHRNG, COL8A2, CPD, CYP2W1, DDX4, DGCR11, DTNA, ERLIN1, FAM184A, FBXL12, GABRB3, GPR107, GUF1, HAVCR1, HLF, HNF4G, HOMER2, JPT2, KAT6B, KDM4A, KLF9,
KLHL21, LAP3, MNAT1, MPC2, MVB12B, NPRL3, NR4A3, PAGR1, PHGDH, PIP4K2C, PSMA2, PTK2B, PWP1, REG1CP, RFC2, SMYD3, SOS2, SPEN, TCERG1, TJAP1, TLCD3A, TRIM13, UBQLN2, ZNF33B

Down-regulated or lower (72):
ABCA5, ABCA6, ADGRE5, AFF1, AGPAT4, AKT1, AP1M2, APMAP, AQP1, ARHGAP33, ARMH3, ATP2A3, ATP6V0C, ATP6V1C1, ATXN10, BLOC1S1, C2orf72, C6orf62, CA11, CCNB1, CD55, CDC14B, CDKN2D, CHEK2, CLUL1,
COBLL1, COG7, COL10A1, COL11A2, COL18A1, COL2A1, COLGALT2, COPE, CPNE6, CPOX, CRYZ, CTNNA1, DCAF6, DOCK9, DPY19L2P2, EAF2, EHMT1, ERN1, ESRRA, EVA1B, GAPDH, GATA2, GPRASP3, GZMK, H4C4,
HBB, HLA-B, HTR3A, IARS2, IDH2, IDH3G, IL16, INTS9, ITCH, KIR3DL1, KPLCE, LIG3, LINC00574, NCK2, NCR1, NR3C2, POLR2I, PPP2R5D, PUF60, SFN, SKP1, TMEM230
